CPC017 A549 6H-h 89 dihydrochloride-10.0
Homo sapiens, Enrichr library LINCS L1000 Chem Pert

Set type: genes differentially expressed after treatment with a drug or compound
Resource: https://clue.io/

Up-regulated or higher (71):
UBR7, PWP1, LSM14A, CCDC30, KAT8, ITGA2B, GNB5, CHRDL1, IL22RA1, CR2, CDC14A, CLEC1B, EP400, CEP68, ARHGAP28, ITCH, CFAP68, CA12, CASKIN2, ZNF821, IL16, NOTCH1, ZNF329, PGAM1, P2RY2,
RBCK1, NPRL3, P2RY14, NPEPL1, IFT81, CUL4B, KCNMA1, DNMT1, ASB4, RPA1, BRD3OS, NR4A3, TM4SF1, KCND3, ZNF83, NAV2, ADCY9, NAXD, ARHGAP12, OR10J1, KIAA0509, MIA2, DLGAP4, JMJD7, PPIA,
MARS1, TAX1BP1, CDH3, REEP4, RPS6KB1, EHD2, ALDOA, TRAPPC6A, RASGRP2, CBFA2T2, CYP39A1, CRISP1, DLEC1, CLU, RREB1, CLPX, BEX4, IDH3B, ENSA, TM9SF1, SFRP1

Down-regulated or lower (36):
ABCC3, ADK, AHSA1, AHSG, APOA1, AQP1, ARID4A, ARTN, ASIC3, BRWD1, CCDC92, CCL18, CCL5, CD164, CIB2, CPS1, CPS1-IT1, CTTN, DNAH17, DNAJC4, DOCK6, DPYD, EHMT1, ERG, FBLN5,
GATA3, GGA1, HEATR1, HEG1, KXD1, MTERF3, MYLK, PRDX6, RFC2, SPEN, XBP1
